Gene set: Expression In Blood Of Patients With Total Motor Score Great Than 60 Vs 0-20 GSE51799
Species: Homo sapiens
Database: Enrichr library HDSigDB Human 2021
Study: GSE51799
Set type: gene signatures collected for Huntington's disease research
Resource: https://www.hdinhd.org/

Genes (212):
ACTL7A, ADAM2, AFP, AGBL1, AKR1B10, AKR1B15, ALG9, ALKBH8, AMTN, ANK1, ANO1, APLNR, APOB, AQP1, ASAH2, ATP1B4, ATP6V0D2, BCHE, BDKRB1, BECN2, BHMT2, BLM, BMP7, BRINP3, C1QL1,
CALML5, CAMK1G, CARMIL3, CCDC179, CDH11, CDK5R2, CEL, CEP70, CES5A, CHRNA2, CHRNB3, CHST3, CIART, CIMAP2, CIMIP2C, CISD2, CLDN25, CR2, CST13P, DENND2C, DLK2, DMRT1, DNAJB8, ELAPOR1, ELFN2,
EREG, ESPNL, FAM13C, FEZF1, FHL2, FYB2, FZD8, GABRA3, GDPGP1, GLI2, GPHB5, GSC2, GSG1L, GUK1, GYPA, GYPB, GYPE, H2BW1, HBZ, HOXC13, HOXD9, HS3ST1, HTR5A, IFNL1, IFNL2,
IFNL3, IL1RAPL2, IL22, IRS4, JHY, KCNJ9, KCNK15, KLRC1, KLRC4, KRT76, KRT85, KRTAP10-1, KRTAP10-10, KRTAP10-11, KRTAP10-12, KRTAP10-2, KRTAP10-3, KRTAP10-4, KRTAP10-5, KRTAP10-6, KRTAP10-8, KRTAP10-9, LAD1, LDLRAD1, LHCGR,
LMX1A, LRIT1, MASP1, MBD3L1, MCC, MROH2B, MSI2, MYCN, MYRF, N4BP3, NCAPD2, NEUROG3, NMUR2, NPRL3, NQO1, NRG3, NXNL1, OR10A2, OR10A5, OR1C1, OR1D2, OR1D4, OR1D5, OR2M2, OR2M3,
OR2M5, OR2M7, OR4D11, OR4D6, OR56A5, OR56B4, OR5A1, OR5AC1, OR5B21, OR6B1, OR6B2, OR8B12, OTC, PALM2AKAP2, PCDHB11, PCDHB12, PFN3, PKNOX2, PMCH, PMCHL1, PMCHL2, PRDM14, PRM3, PROKR2, PRR35,
PRRG3, PRSS1, PRSS2, PRSS3, PRSS3P2, PSME2, PTPRF, PTPRK, RANBP10, RBM41, RSPH1, RTKN, SCNN1G, SCRT2, SCTR, SDHD, SDR42E1, SEMA6D, SERPINE1, SLC19A3, SLC22A6, SLC35G1, SLC6A5, SLC8A3, SOX1-OT,
SOX3, SPINK5, SPRED3, SPRR3, SPRY1, SPTLC2, STEAP1, STEAP1B, STOML3, STPG1, SULT1E1, TAL1, TAOK1, TBC1D21, TBXA2R, TGM2, THRB, TMEM26, TMEM82, TOPAZ1, TRDN, TRIM58, TRPC4, TYR, ULBP1,
ULBP2, ULBP3, UNC13A, UPP2, USH1G, VN1R2, VN1R3, VSNL1, WWC1, ZC3H12B, ZNF648, ZSWIM2
